Organism: Homo sapiens
Source: Enrichr library Sciplex Drug Perturbation Signatures 2025
Set type: genes differentially expressed after treatment with a drug or compound
Resource: https://jaspar.elixir.no/

Up-regulated or higher (499):
PSD3, UBAP1, NXNL2, PCSK2, NAALADL2, SIK3, MALRD1, RAD23B, FTL, NCOR1, ESYT2, TENM3, FREM2, PUM1, APP, HIPK3, NAV1, KPNA1, IFRD1, IFT122, GPBP1L1, EZR, LMNA, IER3, VMP1,
FHIP1A, RGS6, PDE7A, MAML3, USP42, CHST15, TFF1, MXD4, FYCO1, ANXA2, CASTOR2, DPM1, ATP8B2, PTPRJ, DTNA, ATOSA, IRS1, TRIM37, GOLPH3, ZNF75A, CALCR, LARP4B, UBA3, KIAA1217, SLC39A11,
FUBP3, MSI2, PRPF6, SLC26A2, MEF2D, GSK3B, PLCD3, ASTN2, FBH1, TMEM64, SH3BP5, LRP1B, GBE1, CLU, BASP1, LRP11, MEAF6, FOSL1, EPS15, MARCHF1, MIDEAS, SEPTIN9, DDX10, NEDD9, TPM4,
KLF6, DOCK8, TULP4, CTNNA1, UBP1, AKT1, FBXO42, MAPK10, RFX7, PI4KA, GPRC5A, NPTN, ITGB5, PRMT9, RANBP9, LPCAT1, SLCO3A1, KIF14, CERS4, SQSTM1, NINJ1, GULP1, PCCA, BAG3, KRT19,
LDAH, ARCN1, ATF6, PARD6B, MARK3, UBE2O, ADCY9, CHD6, TIGAR, DUSP16, STARD13, TXNRD1, BCAS4, MGRN1, MACF1, CKAP4, LURAP1L, SERINC5, GREB1, UIMC1, NT5DC3, ATP2A3, MRPS21, PPP6C, SESN2,
STAM2, SHANK2, KAT6B, PIP5K1A, PDCD4, ZC3HAV1, BCL2L1, PLEKHA5, CLDN3, STX12, WASHC4, ZNF24, ESR1, KCNK1, RABEP1, ARF4, AGPAT3, ARFGEF1, LYPD6B, DDHD1, EIF2AK3, USP25, ARMH3, SLTM, HPCAL1,
GNAS, CTBP2, CRYBG1, NONO, WDR20, OSBPL10, RTN3, TFAP2C, WASF2, AREG, KIAA0513, CSNK1A1, VCL, ASCC3, FAM107B, IRS2, PTPN21, ZNF644, BICD1, CDH18, AUTS2, DDX24, TENT5B, KDM5B, AGPAT2,
TOB1, DNAJB6, RAB40C, RAP1A, TLK2, RAB1A, AOPEP, MGLL, EMCN, DUSP5, PARD3B, FOXO3, MYOF, RABGAP1L, MEIS1, COL4A5, PLIN3, CNNM4, N4BP3, ARHGEF26, H2AC6, PALS2, GAN, LOC102724023, LMAN2,
ZNF609, ZMYND11, ERC2, ARHGAP24, TESK2, SCCPDH, HERC4, KANSL1, SIPA1L1, FZR1, RRP12, DAPK3, PXDN, RNF115, RBM47, VTI1A, KDM7A, ELOVL2, PTPRG, PAWR, ULK1, SECISBP2L, MPHOSPH9, SIAH2, KHDC4,
LONP2, MB21D2, CEMIP2, SPTSSB, SMIM14, GSTM3, AFDN, PATJ, PBX1, CDH15, ELAPOR1, SLC25A30, RAB11FIP1, NFE2L2, PLCB1, GLCCI1, PPP1R13B, PRICKLE2, IP6K2, CLIP1, STK40, NINL, CSRP1, FGFR1OP2, ATAD2B,
ABTB2, NECTIN2, PPM1E, LATS2, TFF3, ANXA3, LUC7L, ARPP19, MINK1, UBE2H, ERBB4, PPM1D, OCLN, LITAF, MRTFB, IQCN, SCARB2, RPL29, LAMP2, HECTD4, DIP2B, PNPLA8, CEP170, LGALS3, AGR3,
PHLDB2, PDLIM1, CNKSR3, GATA3, CDK8, B4GALT1, HIF1A, PDZRN3, NCOA3, WWTR1, ARIH1, GNB1, P2RX4, DENND1A, SULF2, GRHL2, NKTR, EGR1, SPTAN1, S100A10, XPR1, TBC1D9, BIRC6, TMPRSS4, BCAS3,
ARL15, SYT1, TRIM33, RRAS2, RBM33, ATRX, H2BC8, UGDH, ABCC5, TJP1, PAN3, DOCK4, LRRFIP1, GPC6, CDC5L, TUFT1, ST7L, LARP4, TIMP3, PSEN1, USP15, COL12A1, TSC22D2, TPD52L1, RHOB,
JAK2, RIC1, MBOAT1, KRT8, LARGE1, NUMB, CD9, RHOA, PALLD, FNBP1, YTHDF2, FGD4, EEIG2, SLC12A2, ZNF786, OSGIN2, PPL, SNX3, NR4A1, DCAF6, EPB41L5, EXOC4, VPS35L, NRG3, TRA2A,
RALGPS2, DNMBP, SLC25A33, TMBIM4, RAB22A, CLDN4, ZBTB4, KIFBP, FDFT1, ABHD17C, CDPF1, FAF2, ENAH, DLC1, FOSL2, DSTN, TMEM135, ZMYM2, EIF4G3, EEIG1, UBE4B, R3HDM2, P4HTM, MDM2, RAB10,
TPM1, CTNNA3, AXIN1, USP34, SULT2B1, XIAP, TRIP12, SLC35F5, YWHAZ, TNFRSF11B, VAV2, TUBA1A, SLC38A1, SLC19A2, MYADM, UBE3C, AHDC1, ANK3, FOSB, MAN1A2, PDLIM5, BMPR2, COP1, NRCAM, KIAA0232,
SPNS1, KLHL24, MYH9, ITGAV, ELF3, ZNF721, MMAB, GOLGA2, TEAD1, INTS4, EIF2AK4, CELSR2, ITPKC, H2BC5, DCLK1, GSN, GPR107, NRIP1, GSPT1, MYO1E, CLCN7, RAB31, TAOK3, PRAG1, SVIL,
JAK1, NOCT, PACS1, UBB, NOS1AP, INTS6, ETFA, TPD52, SLC17A5, MORF4L1, SSR2, MAGI3, PLD3, SLC24A3, ALCAM, NR4A3, CCDC170, CRKL, SYTL2, H4C8, SLC25A25, BAX, PIBF1, ZNF43, NCKAP5,
ZRANB1, RAB3GAP1, MACC1, UBL3, PRSS8, MAST4, FAR1, FAM110A, CLIC4, YAF2, SPATS2L, SINHCAF, ST8SIA4, YPEL3, NPEPPS, APPBP2, WDFY2, TTC7A, MPZL3, OSBPL2, PTPRK, AZIN1, QKI, RNF4, FLNB,
PER2, ATXN2, SORT1, RHPN2, NFAT5, ZFAND3, PIK3R1, FARP1, ABCA12, CLIC3, UCP2, PCBP2, REV3L, ATN1, USP54, NBEAL1, SNED1, NCOA7, PPP2R2D, MKRN1, SRGAP1, STAMBP, ADAMTS19, DCDC2

Down-regulated or lower (499):
CADPS2 CCT3 FBXW8 RPS29 LY6E PDIA6 DEK IGFBP5 FKBP4 RPL36A TMSB10 CHLSN TRIM28 RUNX1 TEX2 TUFM RPS12 KNTC1 RPL18 ARID4B PSMA7 IQGAP1 CAPZB DDX6 ZNFX1
TRIM56 GSE1 EPCAM PTPRA MRPS34 TOM1L1 DICER1 MAVS RPS8 CDT1 SCAF11 SH3D19 MSH6 ADGRG6 RPS5 SMG1 RPS24 EPS15L1 SETD1B PAICS HSPA5 RPL3 PFKP RTN4 RPLP1
CYB561 RFWD3 GNB2 LOC112694756 CNBP CDKL1 DSPP ELF2 CTCF SLC39A6 SCD PKN2 PDIA3 VDAC1 ELOVL6 CSTPP1 SCFD2 TMSB4X XRCC6 ATL3 BRIP1 HSP90AB1 PRR11 TAOK1 MRPL13
RPRD2 ERC1 WWOX STIL PIEZO1 NUP107 SCMH1 LSM14A ARID1A DHX9 TPI1 NHS PPDPF CMIP APRT CALR PHYKPL PA2G4 RPS19 PMEPA1 SLF2 ATG7 MAP3K2 ERBIN MAP3K20
VTA1 POTEF CBX5 IGDCC3 CCND1 AP2S1 RPS18 ANKRD17 SASH1 CPA6 TMX1 HSPD1 RPL23 RPS14 PFDN4 RPS17 RPS2 PAAF1 PABPC1 EIF4G2 WDR82 RERE GNA14 PRKDC PRKRIP1
ECPAS EHBP1 CENPP UTP4 EPN2 BCAS1 RPL6 RNF216 FUS ARSG CHRNA5 MELK GREB1L SYNCRIP RPS20 RPS9 BMP7 SMAD3 AGR2 FANCC DNM1 TRAPPC9 DLG5 ATP2B1 IPO9
RPS11 PPM1G MEIS2 ANKRD28 SMURF1 SPIDR PPP1R15B RPS21 RPL19 ILF2 RPS15 PLOD2 RPL15 BRCA1 BARD1 EIF2AK2 IQANK1 YY1 HMGB1 HNRNPU SMARCC1 CLASP1 MYBL2 APBB2 BDP1
TANK MACROD2 CSE1L GLG1 DSTYK TRIM25 DHDDS TOPBP1 ADIPOR2 SMYD3 BCAP31 RALY RPS6KA5 RAD51C PRKCA P4HB RPL18A SCAMP2 AHCTF1 RNF213 ELP2 TXNDC12 RPS7 DTNB NUCKS1
HACD2 EIF4A1 CENPF VDAC2 RPS16 SDK1 CEP128 UBE3D ASF1B SNRNP200 UBR5 NT5C3A SMCHD1 COX6C GNGT1 SPECC1 GNPDA1 RPL32 CKAP5 PANK2 RSL1D1 CAMKMT SHCBP1 YWHAB SIDT1
FANCA RPS25 CAMSAP2 PPCDC RBL1 HSPA9 DHTKD1 RPL13A PDXK SEC11A ATAD2 SMIM44 IARS1 PRKD2 TNRC6B MKI67 MCM4 TMPO PCDH7 NSMCE2 USP32 UVRAG BRK1 PHB2 CORO1B
IMMP2L PRKAR1B SRGAP2 CYP20A1 SRRM2 PRIM2 IGFBP4 EIF3B FAM20B TUBD1 PRRC2B CSTF3 FGF12 XRCC2 LLGL2 PRKAR2A BCL7C NDUFAF6 HELLS ACTG1 PBRM1 DIAPH1 NDUFS1 USP8 PITRM1
ADAR CYBA PPP2R5E VPS72 TET2 RAD51B MEF2A TANC2 RAD18 AKAP1 NSD2 RACK1 RPL12 NLN TAPBP HEATR1 RPL23A CD164 NR2F2 EZH2 KIF5B ASH1L CHD9 RORA MAP2K5
SLC7A2 BRCA2 HEATR6 RPL11 SPG11 GFRA1 HNRNPK NSD1 OSBPL1A WDHD1 BRWD1 FKBP5 IGF2R APOD ECE1 HYOU1 MCM10 RSL24D1 TPR RPL27A PPP6R3 ZMYND8 WDFY3 EPRS1 MCCC2
TIAM1 RPL21 RABL6 VWA8 RANBP17 CPT1A ZBTB7A USP13 THSD4 CADM1 NAP1L1 PITPNC1 RALGAPA1 QSER1 DYNLL2 WNK1 SPATS2 MRPS11 PPP1R7 CALU CELSR1 BCLAF1 DHCR7 KMT2A NUP210
MASTL SAMD1 PTK2 RBM15 MACROD1 CENPK KPNB1 SLC4A7 COX8A CENPB DNAJA3 SLC1A5 ANKRD27 PSMD6 TP53 TPBG CALM1 KAZN ATP5F1E NCAPD2 EIF4G1 POLK RASA2 METTL15 SIN3A
MZT2B LGALS3BP HIP1 TUBB LNPEP ZSWIM6 PLXDC2 SYNE2 PRR14L SEMA3C MLEC GSTK1 SUCLG2 RPS6 INPP4B ATP2A2 LDLRAD4 SLC6A4 CCDC47 RPL37A EEF1A2 ATRNL1 BRI3BP RPL8 CAPNS1
ILKAP RDX SCUBE2 BAZ1B FANCD2 TMEM245 UGGT1 BPTF PPIB PDE8A MAP3K5 VARS1 THRB NUP62 SLC9A7 CTNND2 DCAF7 NPNT SERPINA3 PPP2R5C XRCC5 PFN1 RPL7A KIAA1671 RBMS1
CMSS1 RFC3 BSG KTN1 RPL34 RXRA XPO1 RPL37 ANKFY1 NAA15 GRINA RPLP0 SYCP2 FANCI PHIP HNRNPC NPAS3 BCL2 DIDO1 FASN NUP155 MGMT CABLES1 IFITM3 MPP2
IFI6 MLLT10 ANKRD11 PSMD12 NEBL RPL10A UBTF MBTD1 HERC6 GEMIN5 CTSD ZKSCAN1 GAPDH R3HDM1 GMDS FIS1 EMP2 THBS1 RAD21 CCAR1 LRIF1 GPATCH2 FLNA PCSK6 EYA2
FCHSD2 IFI27 PBX3 RPL30 NOP58 ABR STAT1 MCM6 SON WASHC3 FBXL17 TRPS1 AGO2 KIF20B HLA-E PRPF38B TUBA1B ATF7IP BRF1 GRB2 RPS3 CBX3 SMYD4 HSP90B1

Gene set: MCF7 AZD1480 1ΜM 24H
